# TMEM167B

Organism: Homo sapiens
Source: CM4AI KOLF21J CRISPRi Gene Perturbation Atlas, Harmonizome

Up-regulated genes (229):
HK3, PCDHGA2, RAPGEF6, TTLL8, TMEM255A, TMIGD3, GSG1L2, DUSP8, LBHD1, GCSAM, PEAK3, RHOH, F7, ZC3H12D, SYNRG, LRTM3, MYLK2, RAG2, TMEM232, CROCC2, APOA5, FLOT1, IL9R, FRK, ART1,
PRG2, RINL, MAB21L1, NAA11, VPREB3, AVPR1B, SLC6A16, ZNF395, KRT81, OCSTAMP, NDUFAF5, EXOC3L4, CCDC195, MAP3K20, SSBP1, AXDND1, CACNG2, IDI2, NLRP6, AVPI1, ABI3, MEIG1, PPP1R14C, CIMIP4, RFX5,
FCRL1, LHX5, GIPC3, ACAN, PATJ, GALP, HMGCLL1, PNMT, GSG1, TMOD4, ANKRD61, ADRA2C, PCDH17, AQP8, ADAMTS15, SLC2A5, NUPR1, RTBDN, H3C12, NXT1, SLITRK1, CEACAM21, SLC35G5, USP43, FETUB,
CYP27B1, INPP4B, S100A5, MISP, NDFIP1, OPRK1, PAX3, C10orf105, VSIG1, EIF2AK1, CXCR6, PKIB, C8orf74, ADAM8, GJD4, ERFL, NCAM1, ASGR1, IL32, CD22, CLHC1, TRA2B, WDR64, PLET1, TEX19,
CCNA1, WFDC13, ROM1, SPOCD1, SCNN1G, SHISA7, KRTAP5-2, OR3A3, INTS12, TMPRSS12, ZNF701, PGR, CCDC27, KRT13, SLC46A2, ARHGEF38, TULP4, RSPH10B, BMP2K, CHADL, C11orf24, NNMT, CPA2, LRRC14B, DRC3,
AIFM3, RNF113B, BANF2, ATP8B3, EDN1, ANKRD55, HTR3B, HLX, LITAFD, CDC42BPB, VSTM2A, VEGFD, ATG2A, ASB14, KCNH7, ZNF664-RFLNA, ALX4, BSND, ERG28, CCDC80, ST6GALNAC1, FITM1, HELT, ARSF, TRIM10,
TMEM119, WFDC10A, TNS2, CIMAP1C, CCDC17, CSF1, RERGL, ITGBL1, SPATA31G1, TMEM52B, AMFR, SLC6A12, CPSF4L, GPR55, LTF, PYY, SLC4A1, ST18, CACNB1, SLURP2, HADHA, IL1B, TTLL10, FGR, PRG4,
PROX2, PLCL1, KIF5B, GABRA6, WFDC5, TMPRSS11E, CREB3L3, KRT26, FNDC7, ANKRD49, SLC16A3, ZNF121, LAMB4, DCT, GPRC5D, WDFY4, SPEGNB, CTF1, LRRC37B, LMOD2, CD58, H2BW2, PRKACA, BAG4, IZUMO3,
RSPH3, DDN, PFKFB3, SLC2A2, GP1BA, SYNGR4, PVRIG, PTGER3, KCNJ16, TNFRSF13B, UNC93A, CPLX3, RPUSD1, TNFSF15, OTOA, GRAPL, TFDP1, UPK3B, KCNK9, DYNAP, THAP12, OR6M1, CAGE1, TTC12, LRRK2,
FAM151A, PLA2G5, KCND3, GJA9
